CPC007 VCAP 6H-BRD-K36287933-10.0
Homo sapiens, Enrichr library LINCS L1000 Chem Pert

Set type: genes differentially expressed after treatment with a drug or compound
Resource: https://clue.io/

Up-regulated or higher (19):
NPHS1 IL17RC IGHMBP2 CYLD TAF6 TMEM106C HTR5A NOX1 IL12A BAG3 PGAM1 BNIP3 NRIP3 KCNK5 HMOX1 ID4 ZCCHC24 NPAS2 EZH2

Down-regulated or lower (10):
CD81 HADHB GNA15 CALCOCO1 CCHCR1 CLN3 GREM2 DSP BABAM2 ADRB2
